# C3orf18

Organism: Homo sapiens
Source: CM4AI KOLF21J CRISPRi Gene Perturbation Atlas, Harmonizome

Up-regulated genes (245):
EPO, ULBP2, DSG4, KPNA7, DEFB105A, CP, SH2D1B, APOBEC4, CRYAB, SLC52A1, WDR70, PSCA, GAL3ST2, CLEC4D, PBK, COL22A1, GPR146, PRSS21, XCL1, MAEL, SLC31A2, SMIM10, OR56A4, LOC124909439, GNAT3,
CX3CL1, MAP1LC3C, MAL, HBA1, ENPP3, MED24, FSHR, DDA1, SHISA9, SPRYD7, HCLS1, LIPC, OSBP, SUN2, TEKT1, CKLF, PBX3, RPS19, ZNF718, TMEM132C, GPSM1, GLB1L3, ZFYVE16, SDCCAG8, COL15A1,
EBNA1BP2, H2BK1, CRHBP, FCGR2A, TCAP, ODC1, OR52N2, PNLIPRP1, EMC9, BAIAP2L1, GOLGA8H, ITPKA, C20orf202, BAHCC1, CFI, SPINK4, KRT81, ASGR2, TMPRSS3, PRELP, OAZ1, BDH2, ERLN, IDO2, USP26,
LBX2, TMCO1, CD300LF, GIPC3, ENTHD1, ZNF98, PAPOLB, TGM6, RFX6, CLEC4A, LIG1, ACBD3, FLACC1, C2CD4D, TMPPE, CCDC183, COL20A1, CPED1, SPAAR, ZFAT, NPFFR1, IL13, APBB1IP, TACC3, ALMS1,
FBXO42, TMIGD2, ABHD17A, CNOT7, LRP2, FBXW5, GCKR, H3C14, RBM42, EEF1AKMT3, CTRC, SDAD1, TAS1R3, CLDN7, EDN2, OR2T8, DCAF16, MMP28, OCSTAMP, SLC26A7, ZNF445, ITGAL, GPNMB, SLC6A3, C13orf46,
MORN5, LRRK2, APOC2, ITIH6, FCMR, MTCH2, LMBRD2, PAX6, CLEC12A, YTHDF3, LSM4, ANXA11, POMT2, APOL1, CTXND2, NOTCH2NLB, H1-8, HMGCS2, IFT56, COXFA4L2, SPATA9, NMRAL1, ZNF492, FRA10AC1, VSTM1,
ABHD12B, CYP2J2, HPGDS, SFT2D2, PTHLH, AFMID, SNCAIP, CXCR6, LRRC15, PCDHB11, IL37, ENY2, PNMA5, SPINK6, MPO, SLITRK1, TYR, BNC1, CIMAP1C, ROPN1L, IL12RB1, OR51M1, SYT5, NPIPB15, AZIN2,
NUMBL, SIRPB2, AADACL3, TSSK4, SLC36A2, RPL3, RBCK1, LEP, GLOD5, SLC66A3, ATP6V0D1, QRFP, PTPRC, LGR6, MUCL3, PPBP, TMPRSS15, OR56B2, SFTPB, PSMC1, MAF, FRG2C, GPR21, EIF4E, REEP4,
C6orf163, ZNF674, NELL1, MUC1, F2, BCOR, HSD17B13, MUL1, GORASP1, L2HGDH, DCSTAMP, KCNK15, NEXN, ULK2, SULT1A4, C1orf174, GSTT2, STAP1, AARD, LAPTM5, AGTR1, B3GNT6, NAA11, OR52E5, KCNH3,
FABP4, PRKN, ETV7, GJA9, SBK2, FAM3D, GMNC, SPDYC, ZC3H12D, ADAMTSL5, TPPP3, ZNF26, GC, SAP30L, SLCO2B1, OR1L6, SLC35D3, TRIM73, GPI, PKDREJ
